28d CIM
Rattus norvegicus, Enrichr library TG GATES 2020

Set type: genes differentially expressed in rat or human cells and tissues after a compound
Resource: https://toxico.nibiohn.go.jp/english/

Genes (33):
Alas1 Bcl2l11 Ca2 Cidea Cldn3 Crym Cyp1a1 Cyp1a2 Dhfr Dzip3 Edem1 Eri2 Fkbp5 G6pc2 Gsta3 Homer1 Klhl25 LOC102546432 LOC102547242 Mafb Mknk2 Osgin1 Pdk4 Plaat3 Poteml2
Prlr Rasgef1b Scpep1 Slc22a8 Tfrc Thoc2 Ugt2b1 ZFP750
